Organism: Homo sapiens
Source: Harmonizome dataset CM4AI KOLF21J CRISPRi Gene Perturbation Atlas
Set type: gene perturbation
Association: gene-gene perturbation associations by differential expression of gene A following perturbation of gene B
Measurement: gene expression by RNA-seq

Increased expression (401):
NOMO3 EMILIN3 DGKG PLLP KLK14 ECT2L RAB24 SLC8B1 TRDN TLCD2 SCRG1 TESK1 SCUBE2 MORN5 SLC51A HNMT NALCN SRC LAPTM5 ONECUT2 SIT1 CMYA5 CACNA1H LRRC51 ARHGAP30
HHAT GPR37 RAB3A SCGN NEU3 APBA1 FMNL1 NECAB1 SLC6A11 PNMA8A ZNF230 FOSL2 SLC38A5 CASR CLGN ZNF443 SLC35A2 ADGRL4 IFIT3 FBXO44 ADRA2B STK32B AGPAT3 SMPD2 ABCA2
ZNF114 SPR SLC10A3 C2CD5 ANKRD44 FAM86B2 FBXO4 GMFG KCNQ3 LRRC56 NMUR2 LRRC75B IKZF1 USP6 TNNC1 RAMP1 KSR2 SLC16A6 LILRB3 ANKRD45 SPOCD1 ADPRHL1 BOLA2 RAMP3 SLC23A1
CAPN6 SUSD4 BMP2 PARP10 KIAA2012 MMP26 IL6R GCC1 SMC1B MAGED4 NUDT19 ZNF343 MANEAL CLDN18 DENND6B ARRDC3 LRRC10B CXCL3 HSBP1L1 ADAMTSL2 PTGER4 CACNB1 TDRD7 VCX SHE
DNAJA4 HPSE TMEM79 TSHZ1 LRRIQ1 FAM3A TRPA1 GOLGA6L4 PELI3 BDKRB2 ZNF600 FAM43B AMBP TRIM69 RUNDC1 STAR GCK CCDC17 ZNF572 PTPRB PRB2 CCDC81 GABRB2 RBM34 ZNF630
HLA-DRA KL MYB PRDM6 SLC41A2 SLC41A1 CFAP52 ZAR1L PACSIN1 MYOCD SAMD14 BCO2 SAA4 SLC10A1 APOLD1 SPDYC MYOT RERE ARMC5 TMEM229B EFHB ZNF492 VWA5B1 SLC26A4 ZFYVE1
RAI2 SEZ6 HAVCR2 APOBEC3B PRMT5 TNFRSF6B CRB3 GFRA3 MYRF TNNI1 WFS1 CYB561D1 MICALL2 CDH7 ZNF501 IGSF23 RHBDL2 KRTDAP CES3 SYCP2 KLHL35 MAMSTR SBK2 MYT1L PLEKHG4
C19orf73 ZNF285 ENPP2 NEURL1 ARAP2 TMPRSS9 PDE6G FRMD1 PKHD1L1 FBXO43 RNF128 ABHD12B PLEKHN1 XK AJM1 APBB3 GABRR2 ZNF33B TEX14 MXRA5 TMEM250 VSTM5 SPEF2 KCNV1 TEAD2
SERPINI2 FBXL22 TRIM54 TRIM50 JAKMIP1 ZBTB8A C3orf18 EOLA1 RPP40 HSPA1L ANKRD63 FAM222A RARB KLF4 HSD17B2 CLEC4G CDH12 HTR1E CD52 ABTB1 IL20RB GARIN5A TOGARAM2 CLEC9A DOCK8
CEND1 CFAP90 PCSK2 TMEM269 FAM151A CNRIP1 AOC2 XRCC1 RPS21-DT SYT4 FAM90A11 LY6G6C CCDC172 SPMIP9 SPMIP2 LOC107985101 LIF ADRA2C MEIS2 SLC35F4 BLOC1S6 VSNL1 B9D2 CHCT1 NTN5
RNF207 EPOR CHST10 CLEC4A JHY EFCAB11 NPTXR IHO1 SLC25A30 ORM2 PAH MRPS17 LYPD1 PTCH2 LEP ADRA1A ARGFX PARP15 SPTLC3 RCC1 RTN4RL1 CACNA2D4 TRPM6 ITPKC ELFN1
PUS3 WBP2NL SLC9B2 ABCA12 RGN PRRX1 ACKR3 METTL24 ADAM21 RNASE1 PROM2 PPP4R4 HRC TNFRSF11B ACADS SGK2 NLRP2 POLM BGN WNT9A DENR IL32 TMEM215 KCNK10 KCNK17
CPTP ALOX15B NAP1L1 H2BC21 GRIN1 TENT5C SMAD9 TCEA3 SMIM38 H4C1 ARHGAP24 ZNF132 BCL6B TTLL10 OR56A1 ARR3 CYP2C18 PHYHIP ZDHHC11B GSTT2B ADGRA3 HSD17B13 CERKL CCDC152 CELA2B
SPATA32 ALDH1L2 KCNC1 SULT2B1 LIG4 ARSL BOLL GABRD MATN3 NACAD PCDHGB6 DUSP26 CLDN6 PDE4D ARPC1A ARFGEF3 SLC7A5 POMZP3 MAP2K5 APOO ETV4 GPR75-ASB3 DRAM2 OGG1 GRINA
HAGHL PAQR5 HMCN2 CCDC12 SEC61A1 CD81 QTMAN KCNG3 CDR2L SOX9 CCDC71L FNDC3A ARHGAP26 MAP1B PCSK5 RP9 PHF6 FOXN2 RAB11FIP3 EPB41L2 HMGCR P3H3 AP1B1 SART1 BIRC2
ZNF891 DCTN1 RAPH1 ITPR3 TMEM168 OXSM WDR49 GLP1R PCOLCE BORCS8 IGFBP5 CALM2 ZNF530 NANP SLC25A1 CCR6 KCTD18 PLCD1 SDR42E2 NEK5 PEX16 SULT1A3 RSPO2 LYNX1 TMEM131L
HNRNPR

Decreased expression (242):
FCHSD1, CTDP1, GAK, NEB, NUDT14, AUNIP, MTMR6, MKS1, NFATC2, CDK5RAP3, TUBB, CHUK, TSTD2, NOTCH2NLC, GXYLT2, MPP2, LIN37, CYP2U1, LSM1, SMG8, MED31, AASS, ZBTB4, SCHIP1, NEFL,
STAG1, PDE8A, OGFOD2, SGMS2, FASTKD3, SULT1C4, PI4K2A, SLC25A28, FAM174A, ZNF619, SNX18, MMP15, TMEM234, SPIN4, SPATC1L, GABRG3, SDHB, CLPTM1L, IPPK, SEC31B, ATP6V0E2, GPR160, RILP, PKP3, NDUFA5,
HAUS5, UNC45A, ARHGEF16, VPS11, SLC39A3, HECTD3, SLC25A42, ZNF45, ZNF48, RABL2B, NINJ2, MBLAC2, TMEM219, ZNF563, E2F8, AHNAK, UTP6, KDM5C, RNPEPL1, HAAO, TUBE1, ZNF853, CRYGS, GPR108, AKR1C3,
CRB2, DET1, OGFR, RTL8B, ACSBG2, EIF5AL1, JCAD, MLXIPL, TOM1L2, CHRNA3, ILDR2, C8orf88, INSIG1, ACAP3, ZNF79, ARC, DENND2A, WDR6, PCNX3, PDGFC, BTG2, SYT3, MAP10, NKAIN4, DIAPH2,
CDADC1, ABI1, TMT1A, GLT8D2, TMUB2, KCTD17, CCDC200, CCNP, CDIP1, BAIAP2, PANK2, CD55, CDKL3, DUSP18, METTL3, JMJD6, FBXL3, MMD2, OMD, B4GALT7, LMF2, MCTP1, SOCS2, MPPED1, MTMR10,
POLD1, ZNF251, TMCC3, ZBTB21, SLC52A3, MYH3, SWSAP1, MIEF2, HS1BP3, TBC1D30, GRID1, STK16, BLM, NXNL2, DDX60, RGS14, TRMT1L, ANKRA2, ANKLE2, HBQ1, RHOBTB3, MACROH2A2, TMEM125, HDAC6, ZNF212,
AGAP6, FHDC1, RNF40, LOC102723564, KIAA0753, RETREG1, DLG2, ICOSLG, NME9, HRK, NPR1, COL9A3, BIN1, ARHGAP11B, TLCD1, NGDN, CDK2AP2, MTRF1, DCBLD1, DENND1A, ATP2B1, TPT1, SLC9A9, POLR1E, TAC3,
SPSB2, CCR5AS, ZSCAN29, ZNF615, ERICH5, AGO4, LHFPL3, POGLUT2, CCM2L, SNRPF, PRELID3A, CENPA, ZDHHC12, METTL17, RMC1, TRABD, LSM3, GTF2H2C, SMARCD1, UBR3, ELK1, SLC25A40, PCDH11X, DSP, STC2,
PRDM10, KANSL1, NVL, TCP10L, ODAD3, RMI1, PHC1, LUC7L2, HSD17B12, AK4, SLC39A9, GRIK5, STARD3, FBXL17, CSNK1G2, GRIN2D, TFDP1, ELAC2, CENPP, LARP7, NUDT16L1, MREG, METTL18, BASP1, FHOD1,
TCEAL7, GMPPA, TMEM9B, CCDC9, PLEKHA4, COG3, SLC27A5, TGOLN2, SPATS2L, ZNF37A, CCNQ, ZSCAN10, CKAP5, YBX2, ITGAV, QARS1, SH2B3

Set: POMP
proteasome maturation protein. The protein encoded by this gene is a molecular chaperone that binds 20S preproteasome components and is essential for 20S proteasome formation. The 20S proteasome is the proteolytically active component of the 26S proteasome complex. The encoded protein is degraded before the maturation of the 20S proteasome is complete. A variant in the 5' UTR of this gene has been associated with KLICK syndrome, a rare skin disorder.[provided by RefSeq, Aug 2010] (NCBI Entrez Gene Database, 51371)
